Organism: Mus musculus
Source: Enrichr library Microbe Perturbations from GEO
Set type: genes differentially expressed after infection
Resource: http://www.ncbi.nlm.nih.gov/geo/

Up-regulated or higher (184):
Phlda1, Hsph1, Mat2a, Cebpb, Tuba1a, Gyg1, Rpsa, Oaz1-ps, Lilrb4a, Mfap4, Hsp90aa1, Myl6, Hc, Tnnc2, Gm12481, H2ac23, Tpt1, Sftpd, Chchd2, Rps5, Tagln, Plin2, Acot1, C3, Hmox1,
Hbb-b1, Gpx4, Il18r1, Bpifa1, BC094435, Clec4n, Npc2, Pfn1, Hspa1a, Ctsb, Rpl23, Bsg, Gm8225, Nfkbia, Col3a1, Hba-a2, Ear2, Gm16374, Acta2, Tcp1, 1200015M12Rik, Ctss, Hspa5, Col1a1, LOC100504898,
Msrb1, Cd9, Actb, Cstb, Clec7a, Hspa8, Rps3a1, Cebpd, Sftpa1, Lrg1, Rnaset2b, Tceal9, F7, Tmem176b, Muc1, H2az1, Ldha, Hspb1, Cyba, Acer2, Pld3, Hspe1, Acta1, Rpl7a, Fn1,
Ccn2, Rps17, Errfi1, Tmem252, Cd68, Chil3, Uba52, Rps14, Sftpc, Gapdh, Ahsa2, Psap, Eln, Rpl31-ps12, Gm6788, Actg1, Ear12, Tuba1b, Cxcl15, Klf2, Rsrp1, Chordc1, Hspd1, Cox6a1, Lipa,
Hspa1b, GM3601, Cyp2f2, E430024C06RIK, Retnla, Tyrobp, Hexa, Snx7, Naca, Mrc1, Lyz1, Txn1, Lgals1, Chi3l1, Prdx1, Rps18-ps6, Ptges3, Nupr1, Grn, Fth1, Angptl4, Mgp, Alox5ap, Tubb5, Ctsz,
Scgb1a1, Mcl1, Rps2, Fpr2, Klf4, 3930401B19Rik, Dram1, Fabp5, Scarb2, Ftl1, Bgn, Atp6v0c, Dnaja1, Ubc, Sgk1, Dnajb1, Lgals3, Alas2, Tsc22d3, Hsp90ab1, Bag3, Rps6-ps4, Lyz2, Hp, Ctsk,
Plet1, Cdkn1a, Gpx3, Dusp6, Col1a2, Creg1, D17H6S56E-5, Dusp1, LOC100504949, Ctsd, Lcp1, B2m, Tmsb4x, Slc34a2, Gm5526, Scd1, Lpl, Eef1a1, Spp1, Mpeg1, Oaz1, Itgb2, Ctsh, Tgtp1, Pcna,
Rpl41, Ccl6, Lcn2, Atp1b1, Itpripl2, S100a11, Cacybp, Rpl9, Sftpb

Down-regulated or lower (416):
Mtln, Iglc3, Abca8a, Ace, Ackr5, Actc1, Acvrl1, Add1, Adgre5, Adgrf5, Adgrg6, Adh1, Adrb1, Afap1l1, Ahnak, Ahr, Akap5, Alad, Alb, Aldh1a1, Ankrd1, Ankrd13a, Anp32b, Ap1m1, Aplnr,
Aplp2, App, Aqp1, Arhgdia, Arhgef26, Arhgef3, Arrb1, Atp5pf, AU020206, Baiap2l1, BC028528, Bcam, Bmp4, Bmp6, Bri3, Btg1, C78339, Ca4, Cadm1, Calcrl, Calm1, Capn2, Cat, Cav1, Cav2,
Cavin2, Cbr2, Cd47, Cd52, Cd74, Cd79a, Cd79b, Cd93, Cdc42bpg, Cdc42ep1, Cdh1, Cdh5, Cdo1, Cers2, Ces1d, Cfd, Chchd10, Cirbp, Clec14a, Clic3, Clic4, Clic5, Clstn1, Cnbp, Cnn2,
Cnn3, Cnppd1, Col4a2, Col4a5, Coro1a, Cox6c, Cpm, Crip2, Csde1, Ctdsp1, Ctla2a, Cxcr4, Cyb5a, Cyp1a1, Cyp2b10, Cyp4b1, Cyyr1, Dazap2, Dbp, Dcxr, Ddx17, Ddx5, Dennd2b, Dgka, Dnajc8,
Dpysl2, Ech1, Ecscr, Efemp1, Efna1, Egr1, Ehd4, Eif4a2, Elovl1, Elovl5, Emp2, Enpep, Epas1, Ephx1, Ets1, Etv5, Eva1b, Ezr, Fam174b, Fendrr, Fhl1, Fkbp1a, Fmo1, Fmo2, Foxf1,
Fus, Gabarapl1, Gimap4, Gimap8, Gja4, Glud1, Gm10268, Gm10269, Gm10335, Gm12191, Gm12508, H3f5, Rpl37rt, Gm19579, Gm2710, Gm3150, Gm4076, Gm6402, Gnai2, Gnb2, Gng11, Golga7, Gpm6a, Gprc5a, Grem2,
Gsn, Gstm1, Gstm2, Gucy1a1, Gucy1b1, H1f0, H2-Aa, H2-Ea, H2-Eb1, H3f3b, Hdac7, Higd1c, Hmgb1, Hmgn1, Hnrnpa3, Hnrnpk, Hnrnpul1, Icam1, Icam2, Ier3, Ifit3, Igfbp2, Igfbp4, Igfbp5, Igfbp6,
Igkv6-23, Igkv8-30, Iglc2, Ilk, Inmt, Irx3, Iscu, Ivns1abp, Jup, Kdelr1, Kdr, Kit, Klhl26, Krt19, Krt80, Laptm4b, Lbh, LHFP, Limd2, Lmo2, Lmo7, LOC100503721, LOC100505088, LOC630855, Lratd2,
Lrrc58, Ltb, Ltbp4, Ly6c1, Ly6e, Ly6a, Lyve1, Mal2, Mamdc2, Map1lc3a, Map7d1, Mapk3, Marveld1, Mat2b, Tmt1a, Tmt1a2, Tmt1a3, Mid1ip1, Mknk2, Mlf2, Mndal, Morf4l1, Mprip, Mrps21, Msn,
Mup7, Mxra8, Myadm, Myh14, Myh6, Myl12a, Myl4, Myl7, Mylip, Myo1b, Myo1c, Myzap, Nckap1, Ndfip1, Nherf2, Npnt, Nppa, Nptn, Nr1d1, Nr1d2, Nrp1, Olfml3, Pacsin2, Paip2, Pard6b,
Pcdh1, Pcolce2, Pdcd4, Pdgfa, Pdgfb, Pdlim2, Pdpn, Pdzd2, Pecam1, Pgrmc1, Phldb2, Pisd, Pisd-ps3, Pkd2, Plac8, Plagl1, Plpp3, Pls3, Pltp, Plvap, Pmp22, Podxl, Pon1, Por, Postn,
Ppp1ca, Ppp1r14a, Prelp, Prickle1, Prpf8, Prx, Ptma, Ptms, Ptprb, Ptprf, Pxdn, Rabac1, Ramp2, Rap1b, Rarres2, Rasip1, Rbms1, Reck, Rela, Rere, Rgl2, Rgs2, Rheb, Ripply3, Rnase4,
Rnf145, Rnf167, Rpl11, Rpl13a, Rpl14, Rpl14-ps1, Rpl17-ps10, Rpl17-ps9, Rpl19, Rpl22, Rpl28, Rpl32, Rpl35a, Rpl36, Rpl36a, Rpl7, Rps10, Rps11, Rps13, Rps20, Rps24, Rps27a, Rps29, Rps7, S100a13,
S100a6, S1pr3, Saraf, Scd2, Scel, Scn7a, Scnn1a, Sec31a, Selenbp1, Selenok, Selenop, Septin4, Serinc1, Serinc3, Serping1, Sertad2, Sh3bgrl, Shisa5, Slc25a4, Slc39a8, Slc43a3, Slc44a2, Slc50a1, Slco2a1, Smad6,
Smim14, Snx2, Snx25, Sod3, Sox18, Sparcl1, Spns2, Spock2, Spop, Sptan1, Srebf1, Srp54a, Srsf5, Stard10, Stard8, Stk4, Stmn2, Tbx2, Tcap, Tef, Tek, Tff1, Tgfb1i1, Tgfbr3, Thbd,
Timp2, Timp3, Tjp1, Tm4sf1, Tmbim1, Tmcc2, Tmco1, Tmem100, Tmem123, Tmem204, Tmem50a, Tnfsf10, Tnn, Tnnc1, Tnnt2, Tns1, Tns2, Tppp3, Tprg1l, Tspan13, Tspan4, Tspan7, Tusc3, Ubald2, Ubl3,
Upk3b, Uqcrh, Ushbp1, Vamp8, Vegfa, Vim, Vwf, Wasf2, Wfdc2, Xbp1, Ypel3, Ywhaq, Zfp36l1, Zfp503, Zfyve21, Zyx

Gene list: Nippostrongylus brasiliensis_mouse_lung_GDS2024_microbe:141
Study: GDS2024
